USP5
Homo sapiens, CM4AI KOLF21J CRISPRi Gene Perturbation Atlas, Harmonizome

Up-regulated genes (276):
SPMAP1, ZC3H11C, SLC22A25, COX8C, DNAAF1, MAGEB17, PCDHAC1, BRDT, GNG8, SPEF1, TMEM218, SPATS1, TEX19, NHLRC1, VDR, CSTB, RBX1, MEF2D, MAMLD1, WIF1, NPAS4, PLK5, SPINK9, CSTL1, CHMP2B,
UGT1A10, OSGEP, CPO, SHISAL1, IL16, LHX6, RNASEL, CAMK2A, RNF125, SRL, KIF19, PTPRH, WASL, TDRD6, GTSF1, MYOZ2, LRRTM2, TMPRSS11F, MAP6, ASCL5, FETUB, SERPINB7, LOC122526780, SYTL5, CENPH,
PLCG2, ARMCX6, AMER2, NOB1, RASL11A, H2BC10, TPPP2, KCNC4, FZD9, C13orf46, MYLK2, CATSPERZ, CLIC5, PKD1, GDF9, ROBO4, SLC6A18, INHBC, GSTT2, AADACL3, FYB2, CSAD, VEZF1, ROM1, SSC5D,
ZPLD1, GBX2, C8orf74, CAPN14, SIDT1, HIC1, CACNA2D4, KRT12, KLHL6, GMIP, RNF103, TLCD4, MGAT2, AVP, C14orf119, P2RY2, AGA, CCDC70, CCDC60, C6orf47, NOX3, VWF, AKNAD1, RIMBP2, PJA1,
CLCN1, GGN, PDZD9, SV2C, TBC1D3L, BTF3L4, TCHP, ABRA, CALCA, DEFB134, DNTTIP2, C5orf46, TLE5, NAA50, CCR3, MAPK8IP2, ABCA13, NMI, P2RX7, RBPMS2, EXOC3L1, TNS4, NUTM2D, PRG2, CENPVL3,
ARHGEF10L, KY, TCOF1, PPP2R2B, PTGDR2, ZNF703, FAM187B, MYL3, LEFTY2, MKI67, HACD4, BATF2, TMEM229A, GBA2, RAB3A, SH3TC1, PEAK3, TNMD, OR6B1, P2RX1, CA1, LGALS8, NLRC5, RASGRP1, SMUG1,
SLA2, NPIPB9, PHETA2, MUSK, GNG3, FAM78A, MSX2, KLF4, CLEC14A, ACTN3, SLC2A7, ADGB, MYL10, BHLHA9, SIX3, NAT2, STRN3, DRD3, PPEF2, NPFFR1, IL40, PPP1R35, ACTL10, SLC17A8, CSNK2A2IP,
UVSSA, ACTN1, CCDC81, HES7, VCX3B, TNFRSF19, CCDC190, LGALS4, LOC107986837, ITIH6, CD22, MIOX, PCDHA11, CASQ1, ZNF285, STK32C, NEMF, MXI1, S100A2, TLE6, SCO1, DEFB1, CALM2, NCAPH, ATP1A4,
MCHR2, DLX5, TBX2, NDFIP2, TAS2R30, LRRC43, CALY, KCNF1, ARMC10, AKR1C1, F11, PTK6, RNF227, DYM, POTEI, ZC3H12D, ZEB1, SCN4B, CHRND, ZNF527, ERAS, NPIPA2, RPL3L, LDLR, ETS1,
RNF166, LSM6, CHCT1, PIGT, DLL4, C2orf66, TIMP3, IFT46, ZG16B, SLC51B, TBX20, LYVE1, PYGO1, WFDC1, PGAM2, RPGRIP1, OR14A16, TBX1, DHRS4, TLE7, TAF8, ASB10, DKKL1, PKP1, SOD2,
DNASE2B, TBCB, STYXL2, CLEC4G, RIIAD1, NME1, TLR2, PTP4A1, PAX9, INSM1, FBXO3, APRT, SBSN, LVRN, MBOAT4, GNRH1, OR2L5, GPAM, IL4I1, PDE6C, NAA16, NINJ1, AARS1, ASB9, CDK15,
GAL3ST2
